# BRD-K33221810

Organism: Homo sapiens
Source: Harmonizome dataset LINCS L1000 CMAP Chemical Perturbation Consensus Signatures
Set type: small molecule perturbation
Association: gene-small molecule associations by differential expression of gene following small molecule perturbation
Measurement: gene expression by L1000 assay

Increased expression (254):
PDZD7, METRN, PIGQ, VCX2, NEU2, CES1P1, LGALS3, LYPD1, CDH15, S1PR2, HMCES, TEAD1, CYTH3, TNFAIP2, GNAT1, ZNF768, HBQ1, NTN3, PTP4A2, PSEN2, TUBB1, TLE6, CHST2, TRAPPC3, LIM2,
STMN3, BIN3, ABCB9, MAD1L1, ADAMTS8, MPIG6B, GNG11, ZNF785, S100A6, CHRNE, LAMA1, PLEKHF1, SLC68A1, MVD, CTNNA2, DAPK3, HIF1A, FBXO22, GPRC5B, FAM131A, NPAT, ADRA2C, ZNF358, SERGEF, WSCD1,
TECPR2, SENP7, PLCH2, RNF170, EMD, CERS4, USP32, BMP5, MVK, FSCN2, MUL1, VCL, KDM4D, LIFR, PHYH, KIF17, TMEM100, HMGCL, PACSIN3, DHRS11, RRAS, IFT54, SLC52A1, EIF4A1, BABAM1,
MROH7, GPR157, KLC1, TNFRSF14, ELF4, KIFC3, CD7, IDH3B, SMUG1, MPI, CLDN3, PLPP2, VSX1, MYL5, SLC39A1, RGS9, FDFT1, UBXN6, PARP12, AGFG1, PPBP, MSLN, USP19, TXK, LYRM1,
EEF1AKMT2, HSD17B14, NELFB, MAPK8IP1, HMGCS1, KLHL22, HEY2, IL6, FAM149B1, S1PR5, HIGD1B, TSKS, B3GAT3, PPP1R37, CAMK1, TRAPPC4, SEC22A, CUEDC1, RND3, TM4SF1, THYN1, P2RX4, CLBA1, NECAB3, DDX4,
GPR32, SV2C, DUSP13B, FAM110D, PDZK1IP1, PRPS2, SMS, BBLN, REXO5, RAB40A, ADGRB1, KLRF1, FJX1, SEMA4C, TMEM62, METTL9, CDK17, TNFAIP3, ACBD4, DRD4, SMAD2, APOBEC3F, STK17A, TMEM121, KCTD17,
TAX1BP3, LRRC20, CUTA, BMPR1A, TMEM222, PLCB1, FEZ1, CHST12, STEEP1, POMGNT1, RHOQ, WIF1, SLC25A11, PLEKHA4, P3H4, UPK3A, CENPB, ETS1, CX3CL1, LGSN, SLC35F5, SPAG16, SLC49A3, ELAPOR1, GNLY,
AAGAB, TWF2, H2BC11, SNX4, KANK3, RLN2, QPCT, EMID1, CCDC25, RHOBTB2, PF4, LGALS1, SOX18, BIN1, SLC12A4, SGSH, LIF, MATN4, RAB40AL, TSC22D1, NAT8B, CD151, NT5M, SOX17, GSS,
RALA, AGO1, LDOC1, FBXW4P1, GRAP2, SGCA, DRD2, ALDH1A3, GGPS1, LFNG, SHH, ADAMTS1, COG5, TNFRSF10C, INO80B, BEGAIN, SCN2B, KLF3-AS1, PARK7, SCNN1D, BAZ2B, ICAM5, HKDC1, OCEL1, BRD7P3,
TAPBPL, AOAH, LGALS3BP, FNBP1L, VWA1, CLDN16, KIF3C, EFNB2, SRPK2, KAZALD1, CTSF, DSE, UGCG, CCNJL, RPS6KA1, CLDN4, ALDH1A2, NHS, DVL1, FAM50A, TIMM17B, RDH8, MPG, KRT4, CLEC3B,
UPP1, GPR135, PIK3C2A, TASP1

Decreased expression (244):
TYW1, PTPN7, CD27, ZNF215, GPSM3, NTSR1, RUSC2, ZBTB24, SCUBE3, TESK1, HPX, CLEC4M, NIPAL2, GPR75, GREM1, GNAO1, BHMT, ARHGEF38, MAP1A, F5, CTLA4, LOX, CYP1A2, HSD17B6, CEACAM4,
DNAJA1, BUB1B, SAA4, BAZ1B, NCOA3, PON1, ITIH4, DHFR, ABCA6, MBD4, MAT1A, TCP1, ZNF107, GRM2, IRAG2, DSCR4, HOXC11, CUL1, TAAR2, KCNN1, AKAP9, POSTN, DENND1B, ZNF324, ABCA1,
KRT24, DPYS, SON, HTRA1, GSTA1, DHX35, PAXBP1, PRTN3, DLEU1, SLC35D1, ANXA10, STARD5, HAUS5, DHRS9, AHSA1, CPSF7, STAG3, CFHR2, RBM25, PRRX1, ACSM5, PZP, DCAF10, ADH1B, SEC14L1P1,
HMGN1, SMU1, MTREX, HAO1, CCT3, SDAD1, UFC1, PRRC2B, MBL2, PHEX, MZF1, NSUN6, ALDH5A1, GFI1, NSA2, APCS, ZNF384, C8A, RAD54L2, CDKN1A, HSPA4, ATAD2, CNTRL, KAT2A, C6,
RGS13, HABP2, PKMYT1, RPS16, CD74, VSNL1, GSE1, MRPL18, RPL27A, ACKR5, IFI16, PCMTD2, NAT2, CPB2, UBQLN4, WDR55, ALDH1L1, CHST4, MATR3, ROCK1, ZFP36, CCT8, CARD8, TAF7, TAF1,
SLC36A1, SULF1, OR7A5, PLA2G2D, TREML2, HNRNPL, ALDH1A1, DERL1, GFUS, NTNG1, USP16, CA2, FCHSD2, APOF, ATP2B2, CWC25, MMP11, CDK14, MAPKAPK3, RIDA, FKBP4, NDUFC1, ZNF816, ADRA1D, SREK1,
MRPS28, TAPT1, STAT2, SLC29A3, SATB1, CD164, ZNF778, ART1, OR12D3, DHX29, ACYP2, CRB1, MAK16, TMED10, PRCC, PAX5, SDHB, FBXO41, PROZ, RFNG, TOMM40, HPR, ST13, APOC1, WASHC5,
HUWE1, HIPK1, FAM153A, PMPCA, RNF115, CACNB1, GLI3, VAV1, NCAPD2, DICER1, FGB, POLR2K, CFAP20, FGA, LINC03124, RAF1, CYP4F12, MAN1A2, ANG, TBC1D2B, ADRM1, CAAP1, PRPF38B, ANGPTL3, CRYGB,
SEC62, ZFR, AOX1, RALYL, RREB1, SP140L, POLR1C, ISOC1, CRELD1, F3, AVPR1B, TAAR3P, SMCHD1, OR5I1, DIO1, MKI67, UBE2Q1, IL1R2, INA, KMT2B, METTL3, PEX2, AAAS, DSG2, CSAD,
PHLPP2, PRPF8, AQR, MED6, TAF9, MOGAT2, APOL6, ATF7IP, KATNIP, ARHGAP24, PPP6R3, NHERF4, STARD8, NKRF, ABCB4, PCF11, DSCC1, PRPF3, DDX3X
